Organism: Homo sapiens
Source: Harmonizome dataset NIBR DRUG-seq U2OS MoA Box Gene Expression Profiles
Set type: drug perturbation
Association: gene-drug perturbation associations by differential expression of gene following drug perturbation
Measurement: gene expression by RNA-seq

Increased expression (1):
- RPL35 (ribosomal protein L35)

Gene set: AD-27-JS45_1uM
Dose=1uM, 4-Methylhistamine, HRH4 agonist targeting HRH4 (Novartis, 37463)
Link: https://pubchem.ncbi.nlm.nih.gov/compound/37463
